Organism: Mus musculus
Source: Enrichr library HDSigDB Mouse 2021
Set type: gene signatures collected for Huntington's disease research
Resource: https://www.hdinhd.org/

Genes (837):
Gpat3, Bmp15, Skor2, Mpped1, Greb1l, Cldn14, Mc2r, Il23a, Tiam2, Prdm13, Ptch1, Lrtm2, Klhl1, Gpr149, Epha10, Fam163a, Tmem255a, Nkx6-1, Tgfbi, Gldc, Edar, Myocd, Polr2d, Lix1, Ssh3,
Bace2, Bmp2, Usp44, S100a3, Alx3, Hoxb3, Mbl2, Hspa1a, Myom2, Tmem117, Uncx, Mfng, Vax1, Igsf3, Emx2os, Dusp14, Sypl2, Irx5, Lmo1, Dpt, Kcna4, Pik3ap1, Asb18, Islr2, Rtn4rl2,
Barhl1, Cubn, Klhdc7a, Dock8, Ppp1r17, Hoxc13, Hoxa4, Cdkn2a, Tbr1, Nanos1, Mlf2, Sec14l1, Klk1b3, Adam12, Wnt3, Tmod1, Clic6, Clrn1, Cabp7, Thy1, Wnt6, Tmem163, Ly6g6d, Hoxd8, Htr7,
St8sia2, Abcc4, Cd200r3, Cldn11, Myo5b, Myrip, Tmem182, Apbb1ip, Enc1, Adamtsl4, Pax3, Abcd2, Opalin, Wnt7a, Hoxa5, Pla2g5, Dusp15, Tmc3, Rit2, Evi2a, Gpc3, Glra1, Col14a1, Grin2c, Hoxa13,
Penk, Slc5a11, Six3, Lypd6b, Frem1, Slc18a2, Adra1d, Epha1, Tprn, Sphkap, Tent5a, Casp12, Synm, Esrp1, Nod2, Lgi3, Podn, Casz1, Galntl6, Kcng1, Slc22a3, Tppp, Mal2, Pou4f1, Tlx3,
Trpc4, Fer1l6, Hoxc9, Egr3, Nipal4, Foxg1, Isl2, Gbp2b, Hoxa7, Erbb3, Cnrip1, Ch25h, Slc18a3, Gad2, C1qc, Smim1, Notum, Itga11, Stac, Dlx6, Dgkg, Ehhadh, Hoxd10, Unc5b, Rgs5,
Skap1, Lhx9, Optc, Cldn1, Ppp1r14a, Rftn1, Lrmda, Lrrc18, Xpnpep2, Mc4r, Cryab, Slc35d3, Adra1b, Fezf1, Artn, Spry4, Tcerg1l, Sema3e, Misp3, Myo1e, Sstr2, Pik3cg, Ptgs2, Slc13a4, Sel1l3,
Skap2, Sncaip, Acsl1, Rlbp1, Cfap54, Frmd4b, Lamp5, Trnp1, Slc22a2, Tmem268, Dhrs3, Necab1, Adcy7, Npnt, Nr2e1, Adamtsl5, Chst7, Spock3, Tnfrsf14, Il12rb1, Epha8, Sema4d, Gdf5, Dbx2, Pdlim3,
Alpl, Cped1, Sox9, Nhlh1, Ppp1r1b, Satb2, Myo1f, Cntn4, Plppr5, Cpa2, Lipg, Nfasc, Lsp1, P2ry14, Heph, Synj2, Kcne4, Rnf180, Cldn19, C1qtnf7, Tmem151a, Sostdc1, Arg1, Coro2b, Scn10a,
Hoxd3, Shox2, Cpne5, Bmp3, Tppp3, Dlx1, Fhl2, Mme, Fgf1, Col4a3, Pax8, Gbx1, Cfap52, Arhgef37, Slc22a6, Otp, Tcf15, Hoxc10, Traf3ip2, Otx2, Scube1, Stac2, Esr1, Rag1, C2,
Cacna1a, Lin28b, Osmr, Tmem63a, Fam181a, Plekhh1, Tnni1, Tmem179, Ggt5, Tshr, Foxb1, Shisal2b, Col8a2, Slc6a9, Bean1, Tll2, Ell2, Snx15, Adcy8, Mpz, Padi2, Adamtsl1, Vsx2, Pitx3, Sox1,
Pabpc1l, Plekhg1, Prickle1, Ackr4, Cel, Chrm1, Kcnh7, Ldlrap1, Veph1, Dpep1, Glis1, Dgkb, Ednrb, Mir670hg, Tbx2, Cntn5, Cacna2d3, Stard8, Hoxb2, Plce1, Npbwr1, Neurod2, B3gnt6, Csgalnact1, Ninj1,
Nr4a2, Emx2, Nefl, Nphs2, Acsbg1, Tfap2a, Pax5, Scn11a, Neurog2, Fbln2, Arhgef19, Apobec1, Igfbpl1, Tfap2d, Hoxa6, Ttc6, Lmo2, Calb2, Chodl, Slc45a3, Npy1r, Prokr2, Gpnmb, Pantr1, Dct,
Tmprss7, Mogat2, Rab37, Plekhg3, Inf2, Cilp2, Tex52, Lhx4, Cdh8, Insc, Piezo2, Slco2b1, Hapln4, Tspan17, Tspan2, Fam89a, Adap1, Wnt8b, Prph, Tmem141, Pirt, Alx1, Nlrp5, Btbd16, Lgr5,
Plxdc1, Tfap2b, Colec12, Adora2b, Hs3st5, Hrnr, Mfap5, Scn5a, Grin2b, Dmrta1, Arl4d, Col2a1, Camk2a, Ptprz1, Emx1, Fignl2, Arx, Inka2, Ankrd45, Batf, Ubap1l, Hhip, Daam2, Lypd6, Atp8b1,
Tjp3, Rbks, Scx, Slc6a17, Parvb, Adra2b, Ankrd33b, Ctnna3, Fgf5, Ogn, Lbx1, Klf5, Lancl3, Lrch4, Igfbp7, Prima1, Lmx1a, Cbln1, Gas7, Tnmd, Lrrc38, Eva1c, Alk, Sec31b, Ddr1,
Ret, Vsir, Chrdl1, Crtac1, Mgp, Smoc2, Plekha1, Helt, Lhx2, Tenm3, Jakmip3, Calcr, Etnk2, Otx1, Lhx8, Ackr5, Sp7, Foxf1, Col15a1, Cnpy1, Chrm2, Pdgfrl, Mettl21c, Cdc42ep2, Pax2,
Foxl1, Gpr88, Fam81a, Cdkn1c, Fhdc1, Galnt9, Fgf10, Acta2, Eya1, Cdh18, Epha5, Tmem51, Tunar, Hotair, Sp8, Sfrp1, Hapln1, Fezf2, Mrgprf, Ddit4l, Unc5d, Alx4, Cbr1, Smco3, Septin4,
Gbx2, St6galnac5, Ikzf1, Col8a1, Hoxa1, Hopx, Gli1, Cyp2s1, Plk3, Cpne4, Deptor, Ppp2r2c, Hoxb4, Hoxd1, Itgb4, Sytl2, Neurod6, Paqr6, Adamtsl2, Thsd4, Cnksr3, Crispld2, Tenm4, Ndrg1, Pou4f2,
Ypel2, Mef2c, Hoxd11, Col27a1, Cd83, Msx1, Rbm20, Lpo, Zbtb18, Sstr3, Ace, Hoxa2, Gabra5, Slc22a8, Mtnr1a, Tmie, C1ql2, Srrm4, Myb, Runx2, Cldn10, Vcam1, Lpar4, Pi15, Nell1,
S1pr1, Slc6a7, Sytl5, Piwil4, Slit1, Grm1, Nxph3, Sncg, Oca2, Shc3, Mir665, Samd3, Dio2, Fhl3, Dchs2, P2ry1, Rasa4, Rph3a, Carns1, Trim36, Matn1, Minar1, Itgad, Slc6a2, Slc35f4,
Col19a1, Hs3st2, Tnxb, Thsd7a, Grem2, Crym, Il5, Zpld1, Spaca1, Insm1, Dlx2, Gsn, Ddah1, Kif6, Tcea3, Kndc1, Pde8b, Cntn1, Pstpip2, Ajap1, Fstl5, Ezr, Htr3a, Mical2, A2m,
Spo11, Ccdc3, Kcnab1, Pex5l, S1pr5, Sertm1, Sec16b, Nod1, Tmeff2, Lhx3, Nrn1, Mab21l2, Ccnd2, Ramp3, Hoxc5, Htr1f, Dlk1, Hoxb6, Pcp4, Aldh1a3, Dnah17, Ntrk1, Mtus1, Frrs1, Ranbp3l,
Irx3, Itgbl1, Kcnj12, Ccn3, Plxnd1, Rnf220, Gpr176, Rhoj, Lhx1, Npy2r, Ptprb, Lmod1, Arhgdib, Ptger4, Ptgfrn, Lingo1, Hoxb9, Npas1, Mapk12, Kcnj2, Mlc1, Filip1, Coxfa4l2, Ipcef1, Tmem132e,
Stmn2, Vipr2, Frk, Myo10, Kcnk3, Kcnk13, Cpne8, Hoxc4, Sp9, Pappa, Hoxb8, Zbtb7b, Sytl4, Hoxd4, Eomes, Ptgdr, Dmrt3, Otud1, Fmo1, Card19, Tbx3, Adamts4, Bdnf, Gda, Lzts1,
Colgalt2, Zmynd15, Ntsr1, Nphs1, Igfbp5, Hapln2, Zcchc12, Jph2, Plp1, Gjc2, Ndnf, Syne3, Coch, Sema3c, Cxxc1, Pax6, Extl1, Agbl1, Gja3, Fgfr2, Wfdc2, Fmo4, Mal, Tbx15, Gpr37,
Slc30a3, Syt2, Aqp1, Bdkrb1, Proser2, Prrx2, Hoxc8, Hoxa10, Epyc, Gnat1, Hoxc12, Plch2, Kcnj8, Six2, Slc17a7, Gjc3, Capn5, Prr5l, Crb2, Cited1, Meox1, Tm4sf1, Tac1, Hoxc11, Efcab6,
Hoxb13, Dlk2, Rasl11a, Kcnj16, Pdlim2, Kcnmb2, Tpd52, Cpm, Cntnap3, Hoxb7, Fam162b, Aldh1a2, Neurod1, Ebf3, Pax9, Pmel, Slitrk2, Ntn5, Bmf, Ggct, Nefh, Hspb8, Ebf1, Irx2, Itga9,
Myrf, Tnfaip2, Klhl14, Gcnt4, Tmtc1, Gpr22, Slc1a5, Adamts3, Nkain3, Hoxa3, Kcnc4, Spry1, Onecut2, Esrrb, Gab3, Lsr, Hsd11b2, Sycp2, Cilp, Hrh3, Pkd2l1, Kcnk10, Esm1, Hcar1, Corin,
Tuba1b, Nptx1, Pdgfb, Slc17a8, Col9a1, Col6a5, Chrna5, Cntn3, Dpysl4, Sptb, Ccdc187, Ccn4, Xylt1, Atp2a3, Myo1d, Hoxc6, Lingo2, Pcgf5, Adgrd1, Skor1, Glce, Cyp27a1, Sack1f, Kirrel2, Gsx1,
Gfra3, Efna3, Ccl11, Aspa, Atp13a5, Kcnh3, Doc2b, Aatk, Adamts16, Nkx2-1, B3galt5, Angpt4, Flt3, Anxa1, Nipal1, Cpox, Mctp2, Meox2, Ebf2, Gsx2, Foxd3, Hoxd9, Des, Ccdc177, Npffr1,
Shisa8, C1qtnf3, Tbx18, Omd, Ubl4b, Nkx6-2, Pou3f3, Rwdd3, Flrt3, Pi16, Dmrta2, Myo5c, Cnp, Gucy1b2, Sox2, Plag1, Scel, Dusp6, Asb2, Ngfr, Nfam1, Hs3st3b1, Kcnn4, Gpr62, Hotairm1,
Meis1, Il15ra, Itih3, Hoxb5, Frmd7, Ablim2, Hck, Ddn, Colec11, Rgmb, Mybpc1, Tafa1, Foxo6, C3ar1, Fbxo32, Palmd, Ism1, Trpa1, Cntnap4, Chl1, Gamt, Lnx1, Atp2a1, Abca2, Lhx6,
Agps, Il17rb, Rasgrp1, Cck, Cxcl16, Fbxo40, Grm2, Calb1, Emcn, Scube3, Hmcn2, Chst8

Gene list: Genes Changed In Brain Vs Spinal Cord Derived OPCs PMID30078729
Study: PMID:30078729
